# HTR1B

Organism: Homo sapiens
Source: Harmonizome dataset CM4AI KOLF21J CRISPRi Gene Perturbation Atlas
Set type: gene perturbation
Association: gene-gene perturbation associations by differential expression of gene A following perturbation of gene B
Measurement: gene expression by RNA-seq

5-hydroxytryptamine (serotonin) receptor 1B, G protein-coupled. The neurotransmitter serotonin (5-hydroxytryptamine; 5-HT) exerts a wide variety of physiologic functions through a multiplicity of receptors and may be involved in human neuropsychiatric disorders such as anxiety, depression, or migraine. These receptors consist of several main groups subdivided into several distinct subtypes on the basis of their pharmacologic characteristics, coupling to intracellular second messengers, and distribution within the nervous system (Zifa and Fillion, 1992 [PubMed 1359584]). The serotonergic receptors belong to the multigene family of receptors coupled to guanine nucleotide-binding proteins.[supplied by OMIM, Oct 2009] (NCBI Entrez Gene Database, 3351)

Increased expression (225):
PNLIPRP2, CLEC2L, CFAP299, SCGN, TERB1, NPPC, MBOAT4, AKR1C2, CNTF, EBF2, WDR64, POTEJ, SLC17A8, OR2AG1, CACNG3, CLNK, CYP2F1, FUT3, KCNIP3, PABPC1L2B, SCN10A, GADL1, TAF9B, KCNJ16, SMPX,
CPB1, DLK2, ABCA8, MYEOV, SAG, WNT8B, SLC39A12, FOXC1, IFIT1B, HMX3, PXT1, NPAS4, RNF222, LRRC74B, CIB3, FRMPD1, SLX1A, TAS2R46, DBH, TSSK1B, MEIG1, TWIST1, ZNF804B, MAS1, NMUR2,
CRH, SOAT2, OR52A5, KNG1, RXFP2, VTN, CEMP1, MSX2, LAPTM5, SIX3, COL19A1, SLC22A14, LOC390937, PTTG2, OR4N2, CSNK2A2IP, CFAP99, EDAR, FAM43B, TXNDC8, MIP, GLRA3, ASZ1, NOTUM, SAMD11,
BAAT, ACTBL2, GPR26, SSTR3, TCL1B, FFAR4, C8orf48, PKP1, TSPO2, DEFB104B, ZNF662, CELA3A, GFRA3, ZSWIM2, ATP2C2, SPHKAP, PPDPFL, FCRL1, TMEM191B, ODAPH, SLC4A1, LY96, KCNV1, CALR3, PTPN22,
ZC3H11D, PRPH, EGR3, PLA1A, TEKT5, SEC14L3, ISL1, B4GALNT1, NTN3, MAJIN, SLC36A3, SPEGNB, RIIAD1, FAM240C, TEX29, FKBP1C, LRRN4, SERPINB4, C1orf232, TSPAN19, ZNF593OS, MINDY4B, EFCAB11, MYH7B, CTRB1,
NCR3, CTSW, IL40, SPDYE9, SLITRK1, MAGEA2B, GAL3ST2, NACA2, PCDHGB2, TIGIT, HGFAC, OR2T8, RORC, ZMYND10, ECM1, MAPK11, DBX2, ABCC12, STMND1, NUTM2F, EPX, ADGRF1, GNA15, AGXT2, GCH1,
CDHR4, CCN6, HTD2, WFDC8, WFDC9, NPFFR1, PCDHGA3, TSLP, ERVW-1, SHOX2, SLC13A5, AVPR1A, DERPC, BRD4, AKR1B10, EXD2, NOTCH4, GLYCTK, PPM1K, TTPAL, CA1, CDC37, SURF4, CHN1, ASRGL1,
RAB23, ABR, ZSCAN9, CPEB3, ANKRD33, METAP1D, CLSPN, PTGER4, ATP2B3, LGALS1, C5orf24, AGAP9, ARL1, RNF10, KLC3, NOTCH3, PLXDC1, RAG2, HPDL, ICA1, TTC1, BCO1, GBA3, RWDD2A, RFX1,
CD4, PRPS1, DNAAF9, TTLL3, SERF2, CTDP1, RPL23A, MOB4, ZNF775, RAPGEFL1, THSD7A, ZNF770, HIKESHI, CHMP4A, CHST1, KCNQ1, RAD51AP1, TPD52L1, SLC35G1, COPZ1, CDR2, NAV2, BRPF3, PLAU, WSCD1

Decreased expression (98):
ESR1, CAMKK1, NDUFA12, NUP54, SLC5A9, ACOX2, STKLD1, FLT3, SYT15, RBM5, OR14A2, GCKR, KMO, RPS6KA4, MOGAT3, LCP2, FOXP3, ZNF343, OR56A3, CFP, SMPD1, SMPD3, ZBED6, IRF2-DT, OR4D1,
CDH15, ARL2BP, KISS1, SEMA4C, APOBEC3D, NLGN3, HOMER3, RAPGEF1, UAP1L1, MSRB2, APRT, PRR16, EMILIN3, SCN7A, LSM7, TBC1D7-LOC100130357, FUZ, PDIA5, AFF2, DCAF5, YDJC, TMEM109, CCNY, ZDHHC16, ECI2,
ANK2, C9orf72, SYNGAP1, MTHFSD, TRMT1L, IBA57, STAT6, SSX2IP, TMEM9B, KCNK1, BLOC1S1, NRTN, MED6, BDH1, PML, LOC124904942, PPM1J, PGM1, DUSP22, IFRD2, MYCT1, TMEM35A, SDHAF1, RASSF4, ADGRV1,
PARP11, UNK, C2orf72, NUTM2E, PIGH, RAB42, CCDC51, AKT3, CRPPA, IGSF1, PLXNC1, CAMSAP3, SPEN, DYNLT5, FAM20B, CCNJL, TSLIG3A, THAP6, RCAN2, AGFG1, SMYD4, NAAA, LRRC8A
